# CPC014 PC3 24H-t018500-10.0

Organism: Homo sapiens
Source: Enrichr library LINCS L1000 Chem Pert
Set type: genes differentially expressed after treatment with a drug or compound
Resource: https://clue.io/

Up-regulated or higher (27):
SIGLEC8, PRKX, BRD3OS, MVB12B, MARS1, GABPB1, NR4A2, GOLT1B, ITIH4, PRPF18, SERPINA6, TAPBPL, IFT81, SPICE1, COL4A3, TG, IGHM, THAP9, INTS9, CLCNKB, FGA, ZNF646, PLXNB2, HUNK, LOX,
CYP1A2, ZFAND5

Down-regulated or lower (31):
DSCR4, CLDN7, CSTF1, BCLAF1, AASDHPPT, ZNF586, ACAT2, FMO2, GOLGB1, CEP83, FOXG1, ADM, QTMAN, DHRS2, CACNB1, ETS2, ACSBG1, COL8A1, GFI1B, SMARCA4, CIB2, CASP2, ABCG4, TSEN2, PUM2,
ADSS2, BCL7A, COL11A2, AMZ2, TICAM1, AP1M2
